Gene list: CPC009 VCAP 6H-prozac-10.0
Species: Homo sapiens
Database: Enrichr library LINCS L1000 Chem Pert
Set type: genes differentially expressed after treatment with a drug or compound
Resource: https://clue.io/

Up-regulated or higher (32):
ABL1 ACOX3 ACTB ADAR ARHGAP28 ARL4A ASAH1 CA12 CBFA2T2 CCDC144A CHRDL1 CLPX CRISP1 CYP39A1 ELAVL2 GNB5 GYPA HNRNPA3 IL22RA1 JUN KAT7 KIAA0485 NOTCH1 NRIP3 PRY
SMARCA4 TAX1BP1 TDRD3 TM9SF3 TPI1 VIPAS39 XK

Down-regulated or lower (18):
ATP2B2, FKBP4, DSCR4, ABHD5, DPYD, CAB39, GATA3, ACTL7A, GPATCH8, GRN, ZNF862, ZNF83, HNRNPH2, BECN1, ARL2BP, NQO2, DVL3, APC2
